Set: A-CA-04-2009(H1N1)_6Hour_23935999_GSE47961
Species: Homo sapiens
Database: Harmonizome dataset GEO Signatures of Differentially Expressed Genes for Viral Infections
Study: GSE47961
Link: http://www.ncbi.nlm.nih.gov/geo/query/acc.cgi?acc=GSE47961
Set type: virus perturbation
Association: gene-virus associations by differential expression of gene following viral infection
Measurement: gene expression by microarray

Increased expression (300):
EIF2AK2 PLSCR1 SHISA5 DDX60L XAF1 OAS3 PNPT1 HSH2D BATF2 TOR1B LPAR6 SP110 PARP12 SHFL TRIM22 DTX3L ETV7 PARP14 TCAP LGALS9C IFI35 DCP1A IFI44 PML TRIM25
TLR3 LIPA TLE1 EGR1 MLKL ZC3HAV1 LGALS9 SLC25A28 MX1 OAS1 APOL6 IFIH1 ANKFY1 PCGF5 RBBP6 TNFSF13B IFIT3 BST2 MOB1A TOB1 USP41P DHX58 HERC6 VMP1 UBE2L6
KRT34 SLC25A25 NOD1 NMI CD68 NADK TRIM26 IRF7 TRIM14 B2M APOL3 USP18 GMPR CNP JUN WASHC4 NRM IER2 RIGI IFI16 C6orf62 TRIM34 CCND3 RNF19B SAMD9L
RIN2 IFITM4P PLEKHA4 RTP4 UCHL3 SLFN5 GBP3 TDRD7 MICB LAG3 FKBP5 ISG15 HERC5 SLC18B1 BNIP2 IFITM1 CSRNP1 MAT2A TAGLN2 MYD88 PARP8 EMC4 TNFRSF25 CD55 GPBP1
MT1E IFIT5 BTN3A2 SNX6 CYP2J2 DCLRE1C CX3CL1 IFI44L OAS2 ZBP1 SCO2 CGAS HCG4 WARS1 TRIM56 PLAGL1 MASTL PFDN6 GBP4 STYK1 STAT3 TMOD4 BCL2L13 ZNFX1 MXD1
LYSMD2 USP25 SAMHD1 SLC15A3 MOV10 PHF11 AMPD1 CPT1B NKIRAS2 RESF1 DRAP1 TRIM38 TENT5A YOD1 PPP3CC RNF31 GBP2 NCDN PSMB9 TCF4 COQ2 SCLT1 MREG FAM120AOS POLG2
IFITM2 TTC32 GUSBP15 LOC100506544 FBXO2 APOBEC3G COPZ2 MIER1 NFIL3 UBE2Q1 SBDS TREX1 LTV1 STARD4 ACE2 CFLAR ID4 IER3 PPM1J PSMA6 SLC35G5 RSAD2 TNFSF10 MRPL17 UBQLNL
BTN3A1 PRDM1 IFIT1 LNPEP CNEP1R1 PPM1K GTPBP1 MIR23AHG IFIT2 ALG11 PSMB8 PXK LOC729887 GCA ERGIC1 AKIP1 GADD45B ECHS1 FOS ATP10A HDX ZNF25 CCN3 UBFD1 TRAFD1
PSME1 SLC71A1 KPTN RASD1 IMMP1L TRANK1 MAP3K14 ANXA2R TMED10P1 SLC35A1 RIPK3 DDX60 IL15RA C1R RRP1 CALCOCO2 NFATC2IP HES4 BCL2L14 ENDOD1 IL15 METRNL SECTM1 ZMYND15 ZNF618
SUB1 LASP1NB OASL LARP7 H3C13 WDR5 CNTNAP3B ZBTB43 DUOXA2 C1orf162 KLF2 FHL3 ZNF674-AS1 DST VAPB FAR1 CHSY1 TMEM140 USP30-AS1 RBBP8 MAIP1 PSMA3 EMC9 RNF122 PEX39
REEP2 TMEM184A LAMP3 PCDH17 SLC16A4 N4BP1 SETD5 ADAR MANEA IFI6 LMO2 PLSCR4 PAIP1 PIM3 FOXN3-AS1 SRSF7 ARHGAP30 ARHGAP27 DESI2 EIF5 PHACTR4 ASH1L-AS1 PIGL GJB7 IRF1
RBP7 STARD5 MOB3C FLJ30064 AKIRIN1 SPTLC1 ERAP2 PRMT7 CDKN2D NRP1 POFUT4 RABGAP1L PRKD2 PPA1 GGA2 H4C6 PHLPP2 AZI2 JUNB ITIH4 LIFR C19orf18 MX2 SACK1B ZCCHC2

Decreased expression (300):
NHLRC3, OSBPL10, CCT6A, TRIM11, CORO2A, POMT2, TSHZ3, PCYOX1L, TALDO1, SLC35E2A, DCAF5, ACTR8, SLC49A4, DKFZP564C152, RTL6, ZNRF1, TGOLN2, HPF1, MEPCE, LIN37, OGT, DUSP23, TXN, MTR, CCNK,
ZNF48, ATP9B, ZNF407, NCOA6, IDI2, VPS13B, EXPH5, SERBP1, RANBP9, STXBP5, SPOPL, ZNF609, VPS41, DHX35, USP9X, PUM1, EP400, GLG1, FUT3, TMEM203, N4BP2, DIMT1, NCOR2, NEBL, MXD4,
CDC42BPA, ARFGEF3, YWHAB, ARRDC4, TSHZ2, RNF7, NNT, RNPEPL1, NDUFAF8, FNTA, CRIPAK, ABHD2, ASXL2, C1orf198, DPH2, SYTL2, ZNF518A, NOA1, PPIP5K2, REPS1, TXNL1, GNE, SLF2, FBXW11, MPLKIP,
NAP1L2, POLG, MRTFA, GOLPH3L, PPP1R21, SLC35D2, DBF4, USP22, ABI2, PIGT, HS2ST1, REPS2, CAMK2G, CLTC, RILPL2, HCG18, KLHL8, BOD1, PPM1B, CNOT2, FIRRM, TAS2R14, ROCK1, ATG4C, MTMR14,
ZNF26, KIF1C, NEMF, LOC100131564, ETAA1, PGM3, KCTD3, PRPF38A, LNPK, RBM4B, TMEM41B, EHMT1, CSNK1D, PACSIN2, UBR1, EED, PDCD10, RPA1, SCYL2, GCLM, HSPA4L, GNL3, LPP, ZNF266, SLC26A11,
METTL21A, SUGP2, RALGAPA2, KTN1, SRBD1, SRSF1, TRIM8, HMGB3, UBQLN1, RHOQ, USP4, CMTM4, FAM120B, EMC1, CPEB4, TSPAN3, CCNL2, ITSN1, MFF, GTF2IRD1, RNF185, DCUN1D3, RNF126, UTRN, GPCPD1,
UFSP2, MAP2K4, TMEM127, PSD3, SLC38A10, SCFD1, ANKS6, ZNF630, WDR82, GAPVD1, ATPSCKMT, ABCC5, LBR, MGAT1, ZNF671, ELAC2, MBOAT2, IDE, MTAP, HK1, IMMT, USP47, ZFYVE27, AKR1C3, RPUSD4,
ZNF14, DDR1, NBEAL1, UBP1, LINC01963, RBM5, AGL, GPN3, ZNF780A, ANKRD27, MTRF1, ALDH2, WWC1, HOMER1, LAMP2, DIDO1, GPRASP3, WDR75, ZFP64, MARF1, C17orf58, SPIN2B, PTP4A2, DLD, TMEM184B,
ZNF226, RALGPS1, SEH1L, KLHL24, MOB1B, ATG5, AACS, EXOC1, MED17, WDR37, SLC25A44, CDK14, INO80, AMZ2P1, SH3BGRL2, NEO1, SHPRH, DCAF8, TARDBP, IKBKB, PTPN11, BRWD1, CHST12, PPP2R5E, FMO4,
LRPAP1, HPS4, GCN1, DGKD, ZNF706, NOL7, WAPL, MEGF6, ERLIN2, DLAT, PCBD2, WDR77, ULK2, ATG7, PIP4K2A, HECA, ITPR3, RBM17, ADGRG1, VAPA, AIMP2, PTPRU, SRPK1, MRE11, SLC25A32,
IGHMBP2, AGAP1, FUT5, NISCH, PHF20, WBP1L, GOLGA6L9, PTCD3, TRIM52, MAPK1, RMND1, CTNNB1, SGK3, FBXL4, SEPTIN9, ASIC1, ALG13, SDC1, ACOX1, PDS5B, DLG3, SPPL3, TRAK1, PDXDC2P-NPIPB14P, VDR,
G3BP2, YPEL2, CLCC1, ZHX3, SLC38A12, RGPD5, SMG9, RAB5IF, RAB11FIP4, CAMK1D, TMLHE, FARP1, ZDHHC20, VAV1, TJP2, LCMT2, GGNBP2, LY75, PNISR, STAM2, TBC1D16, RAB40B, UPRT, MRPL43, SLC9A3-OT1
